# HNF4A KD HUMAN GSE29084 CREEDSID GENE 577 UP

Organism: Homo sapiens
Source: ChEA3 benchmark signatures
Content: genes that go up after a single transcription factor is knocked out, knocked down or overexpressed (GEO study)

Genes (228):
ACP6 ACTA1 ADAM19 AGO2 ALG10B AMN1 ANKRD20A5P ANKRD46 ANXA2P2 APAF1 APOO ARG2 ARHGAP19 ARHGAP5-AS1 ARHGEF3 ARSI ASB2 ATXN1 AUNIP B3GLCT B4GALT6 BAK1 BCAR3 BPGM BTG2
CA2 CAB39L CCDC167 CCN1 CCNE2 CDC23 CDC25A CDKN2B CEBPZOS CEMIP2 CENPE CENPQ CENPW CEP170P1 CEP20 CHIC2 CKAP2L CKS1B CLDN11 CNEP1R1 COCH CORO2B CRLF3 CSRNP2 CTSV
CUTC CXCL16 CXCL8 DCP2 DDIAS DDR1 DLGAP1-AS2 DNMT3B DSC2 DUSP5 DUSP6 EGR1 EIF2B3 EIF5A2 ELF5 EPHA2 ETS1 FGL1 FHIP2A FRMD6 FST FZD5 FZD6 GEM GEMIN2
GGH GK GK3 GNAI1 GPAT3 GPN3 GPRC5A GXYLT1 HBEGF HERPUD2 HJURP HK1 HS3ST3A1 HYCC2 IER2 IER3 IFFO2 IFRD1 IGFBP2 IGFBP4 IGSF8 IL11 ISL2 ISM1 ITGA1
ITGA2 ITPKA ITPRID2 JAG1 KCNJ10 KCTD9 KDM7A KIF2C KIF4A KLHL15 KPNA5 KRT15 LCK LIMA1 LINC00326 LINC00623 LRRC57 LSM11 MAML2 MATN3 METRNL MFAP2 MLLT11 MMP3 MRPS6
MTX3 MYO6 NAGS NCAPH NCEH1 NDE1 NDRG1 NDRG4 NECAP1 NECTIN3 NECTIN4 NEMP1 NGFR NMB NUF2 OIP5 OSGEPL1 OTUD3 PAQR5 PARP16 PAX6 PDGFA PIK3CB PIMREG PIP4P2
PLA2G2A PLAUR PMAIP1 POGLUT2 POMT1 POP1 PPM1D PPP1R18 PRF1 PRKCD PTCHD4 PTPDC1 PTTG1 PXN RAB7B RACGAP1 RBM24 RBPMS2 RCC2 RGCC RIPPLY3 RIT1 ROCK2 RRAS2 S100A3
S100A4 SCML1 SERPINA3 SESTD1 SGPP1 SLC16A6 SLC2A1 SLC2A14 SLC2A3 SLC35G2 SLC36A4 SLC4A11 SLC51B SLC5A3 SLC6A14 SLC7A11 SLK SMAGP SMOX SMURF2 SORBS1 SPARC SPP1 SPRY1 SRXN1
SS18L1 SVIP TAF5 TAGLN3 TBCCD1 TDG TET1 TFPI2 TGFBR3 THSD1P1 TMC7 TMEM117 TNFRSF10A TNFRSF10D TRIM23 TSPAN5 TSPAN8 TUBD1 TXNDC16 TXNIP TYRO3 VPS37B WEE1 YOD1 YRDC
ZNF286B ZNF680 ZNF804A
